# HD, PD And ND Consistently Altered Genes In Human Prefrontal Cortex PMID29375298

Organism: Mus musculus
Source: Enrichr library HDSigDB Mouse 2021
Set type: gene signatures collected for Huntington's disease research
Resource: https://www.hdinhd.org/

Genes (1114):
A4galt, Abcc12, Abcd2, Abi2, Acadsb, Acly, Acsl6, Actn2, Actr10, Actr3b, Acvrl1, Adam23, Adam33, Adamts2, Adat1, Adat2, Adgrg3, Adtrp, Aen, Afg3l2, Agbl4, Agfg2, Agk, Agtpbp1, Ahsa1,
Ak1, Akap6, Akna, Aldh1a3, Aldh1a7, Amn1, Anapc16, Angpt2, Ank2, Ank3, Ankrd37, Ano2, Anpep, Anxa3, Ap1s3, Ap3m2, Ap4s1, App, Aqp11, Arel1, Arhgap20, Arhgap45, Arhgdib, Arhgef19, Arid5a,
Ark2c, Arl4c, Arl6ip4, Armc2, Armcx3, Armcx4, Arpc1b, Arpp19, Aste1, Atad1, Atf4, Atg16l1, Atl1, Atoh8, Atp1b1, Atp2a2, Atp2b1, Atp2b2, Atp6v1a, Atp6v1g2, Atp8a2, Atp9a, Atr, Atrn, Atxn7l3b,
Aup1, Bace2, Bag3, Banp, Barx1, Bbs5, Bcar3, Bcat2, Bcl3, Bcl6, Bend6, Bicral, Bmper, Bpnt2, Brcc3, Bri3, Bri3bp, Bsg, Btg1, C1qa, C2cd2, C3ar1, C5ar1, Calm1, Calml4,
Caln1, Camk2d, Camk4, Camkk2, Camta1, Cap2, Capn2, Caprin2, Card6, Card9, Casp1, Casp4, Casp7, Cbln4, Ccdc102a, Ccdc148, Ccdc160, Ccdc188, Ccdc9, Cckar, Ccn4, Ccna2, Ccnd3, Ccser2, Cd200,
Cd37, Cd4, Cd40, Cd47, Cd63, Cd7, Cd74, Cda, Cdc26, Cdc42, Cdc42ep4, Cdh12, Cdh8, Cdk14, Cdk2, Cdk2ap2, Cdkl5, Cdkn2c, Cebpb, Cebpd, Cep41, Cep68, Cep83, Cfap263, Cfap61,
Cfb, Cfd, Cgas, Chek2, Chic2, Chml, Chmp3, Chordc1, Chrm2, Chsy1, Cip2a, Cks2, Clasp2, Clcc1, Clcn3, Cldn16, Cldn5, Cldn7, Clec18a, Clec1a, Clic1, Cltc, Clu, Cmtm3, Coa7,
Cog1, Col19a1, Colgalt1, Coq6, Cox10, Cox11, Cox15, Cox18, Coxfa4l2, Crppa, Crym, Csf1, Csrnp1, Cstb, Ctf1, Cxcl16, Cxcl5, Cxcr1, Cxcr2, Cxcr4, Cyba, Cyria, Cyrib, Cystm1, Dancr,
Dbi, Dcaf12, Dcaf4, Dclk1, Ddah2, Ddhd1, Ddhd2, Ddit4, Ddit4l, Ddx1, Dedd, Dgki, Dhrs3, Dhrs4, Dhx33, Dhx57, Diablo, Diras2, Dlg2, Dlgap1, Dmac2l, Dmrtc1a, Dmxl2, Dnajb1, Dnajc16,
Dnajc18, Dnajc27, Dnajc6, Dnm1l, Dnm3, Dock3, Dock6, Dok1, Dolk, Dop1a, Dop1b, Dpp4, Dpp9, Dram1, Dse, Dtwd2, Dtx2, Dubr, Dync1i1, Dync1li1, Dzank1, E2f4, Eaf1, Ebi3, Echdc3,
Eef2kmt, Efcab6, Efna4, Efnb1, Eif4e, Eif4e3, Eif4ebp1, Eif4g3, Eif4h, Elf4, Elmod1, Elovl6, Eml6, Emp3, Emx2, Enoph1, Entpd3, Epb41l3, Epha2, Epha3, Epha5, Ephb4, Epor, Eps15, Erc1,
Erc2, Erich6b, Esam, Eva1b, Evc2, Exoc1, Exoc6, Exoc6b, Exoc8, Exog, Eya2, Ezr, F10, F11r, Fam107a, Fam131b, Fam167b, Fam43a, Fam89a, Fance, Fbl, Fbln1, Fbln7, Fbxo16, Fbxo9,
Fbxw2, Fcgrt, Fes, Fgf13, Fgf17, Fgr, Fkbp5, Fktn, Fndc11, Focad, Foxd1, Foxd4, Foxf1, Foxf2, Foxj3, Frat1, Frat2, Frmpd4, Fstl5, Fto, Fxyd3, Fxyd5, Fyn, Fzd2, Fzd9,
G0s2, G3bp2, Gabra1, Gabrb2, Gabre, Gabrg3, Gabrr2, Gad2, Galm, Galnt11, Garnl3, Gas1, Gas7, Gda, Gdap1, Gdf1, Gem, Gfm1, Gfpt2, Gimap1, Gimap3, Gja4, Glce, Gli1, Gmfg,
Gnptab, Gnrh1, Golt1b, Gpcpd1, Gper1, Gphn, Gpr158, Gpr4, Gpr61, Gprasp1, Gprasp2, Gpsm3, Gpx1, Grik2, Grin2b, Grn, Grtp1, Gsdmd, Gsk3b, Gsr, Gtf2e2, Gtf2h5, Gypc, Gzmm, Hace1,
Hacl1, Hand1, Hapln1, Haus8, Hcls1, Hcn1, Hcrtr1, Hdgf, Hdhd2, Hebp2, Hecw1, Hecw2, Herc1, Herpud1, Hes7, Hhex, Hif3a, Higd1b, Hivep2, Hk3, Hlcs, Hlx, Hmg20a, Hmgcs1, Hmgn5,
Hmox1, Hoxc10, Hp, Hr, Hs6st2, Hsbp1l1, Hsd11b2, Hsd17b7, Hsd3b7, Hspa1a, Hspa1b, Hspa1l, Hspb1, Hspb2, Hspb9, Htr2c, Hvcn1, Hyal1, Hyal2, Ica1l, Icam2, Id3, Ier2, Ifitm5, Ift52,
Ift54, Igfbpl1, Ikzf1, Il15ra, Il17rb, Il18, Il2rg, Ing1, Inpp5d, Inpp5f, Inppl1, Irak3, Irf1, Irf3, Irf7, Isyna1, Itfg1, Itga10, Itgb5, Itpkb, Itprip, Jmjd6, Kank2, Kat8, Katnal1,
Kcne4, Kcnh1, Kcnj15, Kcnq3, Kcnq5, Khdrbs2, Kif21a, Kif3a, Kifap3, Kirrel2, Klf15, Klhl14, Klhl42, Klhl6, Krt5, L2hgdh, Lamb2, Lamp3, Lancl1, Lancl2, Laptm4a, Laptm4b, Larp4b, Lats2, Lcn10,
Lcn6, Lef1, Letmd1, Lgi2, Lhx2, Lmln, Lnpk, Lonp2, Lpo, Lrp10, Lrp12, Lrpprc, Lrrc3, Lrrc32, Lrrc42, Lrrc49, Lrrc8b, Lrrtm3, Lsm10, Lsmem1, Ltbr, Ly6g6c, Ly96, Lyrm7, Macrod1,
Mad2l2, Maf, Maf1, Maff, Magi3, Mak16, Mal2, Map1b, Map2k3, Mapk8, Mapk9, Mapkapk2, Mapre2, Marchf3, Mas1, Masp2, Max, Mbtps2, Mcl1, Mcm4, Mdfi, Mdh1, Med14, Med26, Med7,
Metrnl, Mettl18, Mettl8, Mex3a, Mfn1, Mfsd6, Mgat1, Mier2, Miga1, Mknk2, Mlkl, Mlph, Mmp9, Mnx1, Mob3a, Mob3c, Mpig6b, Mpped2, Mpz, Mpzl2, Mras, Mrpl18, Mrpl30, Mrps16, Mrps27,
Mrps30, Mrps6, Msh2, Msto1, Msx1, Mtbp, Mtch2, Mtmr4, Mtmr7, Mtmr9, Mtpn, Mtr, Muc1, Mycbp2, Myl12b, Mylk2, Myo1f, Myo5a, Myt1l, Naaladl1, Nags, Nalcn, Nanos1, Nap1l5, Napb,
Nav3, Nbea, Ncald, Ncf1, Ncf4, Ndfip1, Ndrg4, Ndufs1, Necap1, Nectin2, Nedd4, Nek10, Nelfa, Nemp2, Neto2, Neu3, Neurod6, Nfatc4, Nfe2, Nfil3, Nfkb2, Nfkbia, Nicn1, Nid1, Ninj1,
Nipsnap1, Nkx2-5, Nln, Nmnat2, Norad, Nos3, Nova1, Npc1l1, Nr1h3, Nrcam, Nrep, Nrip3, Nrn1, Nrsn1, Nrxn3, Ntn4, Ntpcr, Nuak1, Nup155, Nup93, Nupr1, Nxn, Nxph2, Nxt1, Odad3,
Olfm3, Opa1, Opcml, Orc3, Osbpl3, Otogl, Otos, Otp, Otulin, Oxr1, P3h2, P4ha1, P4ha2, Pacsin2, Pafah1b1, Pafah1b3, Pak1, Pard3, Parvg, Pax7, Pbxip1, Pcbd1, Pcdha1, Pcdhac1, Pcdhac2,
Pcgf1, Pclo, Pcolce, Pcp4l1, Pcsk1, Pcyox1l, Pde1a, Pdgfrb, Pdgfrl, Pear1, Peg3, Per1, Perp, Pfn2, Pgf, Pgghg, Pheta1, Phf21b, Phf7, Phldb3, Phyhd1, Pias2, Pik3r5, Pitx1, Pja2,
Pla1a, Plaa, Plaur, Plcb1, Plcb3, Plcd1, Plcl2, Plekhb2, Plekho2, Plin2, Plin5, Plod1, Plpp5, Plpp6, Plppr4, Pmf1, Pms2, Pnp, Pnpo, Pnrc1, Podn, Podxl, Poldip3, Polr1h, Polr2h,
Polr2j, Polr3b, Pop1, Pou4f2, Ppbp, Ppef1, Ppic, Ppm1e, Ppm1h, Ppm1l, Ppm1n, Ppp1cc, Ppp1r12b, Ppp1r13l, Ppp1r18, Ppp1r3b, Ppp2r2b, Ppp3cb, Prcp, Prdm2, Prepl, Prickle3, Prkcb, Prkce, Prkd2,
Prlhr, Prmt6, Proser2, Prps1, Prrg4, Prune2, Prx, Psmb2, Pspc1, Ptbp1, Ptcd2, Pth1r, Ptprn, Ptprn2, Ptprr, Pttg1ip, Pus3, Pxdc1, Pxn, Pyroxd1, Rab13, Rab20, Rab24, Rab29, Rab32,
Rab3b, Rab3c, Rab3il1, Rab40b, Rab6a, Rab9b, Rack1, Rad51d, Ramp1, Ranbp17, Rap1gds1, Rasgrf1, Rasgrp1, Rasgrp4, Rassf1, Rbfox1, Rbfox2, Rbm17, Rbm38, Rbm45, Rbm47, Rbms2, Rbsn, Rcan2, Rcc1,
Rcn3, Rela, Rep15, Reps1, Reps2, Rfc3, Rfx2, Rgs4, Rgs7, Rgs8, Rgs9bp, Rhbdf2, Rho, Rhoc, Rhoq, Ric3, Rilpl2, Rims1, Rin3, Rint1, Ripor3, Rit1, Rnase6, Rnaseh2c, Rnf135,
Rnf14, Rnf170, Rnf7, Rnmt, Robo2, Rpgrip1l, Rph3a, Rpl13, Rpl13a, Rpl18a, Rpl27, Rpl34, Rpl36, Rpl8, Rplp1rt, Rps11, Rps16, Rps17, Rps3, Rps8, Rreb1, Rsad1, Rsrc1, Rtca, Rtn4,
Rufy1, Rufy2, Rufy3, Runx3, Rusf1, Rwdd2b, Ryr2, Ryr3, S100a11, S100a4, S100a6, S1pr3, Safb2, Samd12, Samhd1, Sash1, Sat1, Sbno2, Scfd2, Sclt1, Scn2a, Scn2b, Scn8a, Scoc, Scrn3,
Sdad1, Sdhc, Sec61a2, Seh1l, Selenbp1, Sema3e, Sema3f, Serac1, Serf2, Serinc3, Serpinh1, Sertad1, Sertad3, Sertad4, Sesn2, Sfxn2, Sgip1, Sgtb, Sh2d4a, Sh3tc1, Shox2, Siah3, Sipa1, Sirt5, Six4,
Sla, Slc15a3, Slc16a14, Slc19a3, Slc23a2, Slc24a2, Slc25a15, Slc25a16, Slc25a40, Slc25a48, Slc30a9, Slc32a1, Slc35b4, Slc37a3, Slc38a2, Slc39a10, Slc39a12, Slc39a9, Slc3a2, Slc43a1, Slc43a3, Slc4a11, Slc4a8, Slc50a1, Slc52a3,
Slc5a3, Slc6a12, Slc6a13, Slc6a5, Slc7a14, Slc7a2, Slc7a9, Slc8a3, Slco4a1, Slitrk1, Smagp, Smco4, Smim10l2a, Smim14, Smim17, Smim3, Smox, Smpd2, Smtn, Snap23, Snap25, Snhg3, Snrpa, Snx4, Soat1,
Socs3, Sorcs3, Sorl1, Sox2, Spag5, Specc1l, Spg21, Sphkap, Spink8, Spmip10, Spr, Sqor, Srarp, Srd5a1, Srgn, Srpx2, St6gal2, Stam, Stambpl1, Stard10, Stard8, Stau2, Stip1, Stk38, Stox2,
Stx11, Stxbp2, Stxbp5l, Sucla2, Sv2b, Svop, Swap70, Syk, Synj1, Syt1, Syt11, Sytl4, Szrd1, Tab3, Taf3, Tagln2, Tal1, Tap1, Tarbp1, Tasp1, Tbc1d2b, Tbc1d9, Tbx15, Tbx3, Tbx6,
Tbxas1, Tcea3, Tceal9, Tcf15, Tcf7l1, Tcirg1, Tcp11l1, Tdrkh, Tead2, Tecta, Tenm3, Tent5a, Tent5c, Tesl2, Tfcp2, Tgfb1, Tgfbr3, Tgif1, Tgif2, Thnsl1, Timm23, Tle1, Tle3, Tlr2, Tlr5,
Tlr8, Tm4sf1, Tmc8, Tmeff1, Tmem100, Tmem121b, Tmem150a, Tmem169, Tmem176a, Tmem176b, Tmem213, Tmem44, Tmem71, Tmem86a, Tmem92, Tmod2, Tmt1b, Tmx4, Tnfrsf10b, Tnfrsf12a, Tnfrsf1a, Tnfrsf1b, Tnip2, Tomm20, Tor4a,
Tox4, Tpd52l1, Tpst2, Tpt1, Tram1l1, Trappc13, Trim12a, Trim36, Trim37, Trim44, Trim45, Trim6, Trim66, Trim67, Trim8, Trim9, Trip10, Trip4, Trmt112, Trmt9b, Trpc1, Tsc22d3, Tspo, Tspyl5, Ttc3,
Ttc38, Tuba1c, Tubal3, Txndc9, Tyrobp, Tyrp1, Ubald2, Ubap1, Ube2n, Ublcp1, Ubp1, Ubtd1, Uchl5, Uck2, Ucn2, Uimc1, Ulk2, Unc119, Unc79, Unc80, Ung, Uqcc1, Uqcc3, Usf2, Usp13,
Ust, Uxt, Vamp5, Vapb, Vasn, Vasp, Vat1, Vezt, Vmo1, Vps41, Vps50, Vps8, Vsir, Vsnl1, Vta1, Vwc2, Wbp1l, Wdr12, Wdr31, Wdr45, Wdr47, Wdr7, Wdr77, Wdr88, Wnt1,
Wnt6, Xkr4, Ywhab, Ywhaz, Zc3h12a, Zdhhc23, Zfp2, Zfp28, Zfp36l2, Zkscan3, Zkscan7, Zmynd8, Zrsr2-ps1, Zyg11b

Study: PMID:29375298
